Organism: Homo sapiens
Source: Harmonizome dataset Tahoe Therapeutics Tahoe 100M Perturbation Atlas
Set type: drug perturbation
Association: gene-drug perturbation associations by differential expression of gene following drug perturbation
Measurement: gene expression by RNA-seq

Increased expression (100):
- HSP90AA1 (heat shock protein 90 alpha family class A member 1)
- HSP90AB1 (heat shock protein 90 alpha family class B member 1)
- VIM (vimentin)
- SCD (stearoyl-CoA desaturase)
- AREG (amphiregulin)
- RPS12 (ribosomal protein S12)
- RPS6 (ribosomal protein S6)
- RPS8 (ribosomal protein S8)
- FTL (ferritin light chain)
- HSPD1 (heat shock protein family D (Hsp60) member 1)
- RPL37A (ribosomal protein L37a)
- RPS2 (ribosomal protein S2)
- HMGA2 (high mobility group AT-hook 2)
- VMP1 (vacuole membrane protein 1)
- POTEF (POTE ankyrin domain family member F)
- EIF1 (eukaryotic translation initiation factor 1)
- RAB7A (RAB7A, member RAS oncogene family)
- RPS3 (ribosomal protein S3)
- NAP1L1 (nucleosome assembly protein 1 like 1)
- TPI1 (triosephosphate isomerase 1)
- AKAP12 (A-kinase anchoring protein 12)
- LOC102724023 (glutamine amidotransferase class 1 domain containing 3B)
- SERPINB2 (serpin family B member 2)
- BRD2 (bromodomain containing 2)
- SLC38A1 (solute carrier family 38 member 1)
- ANXA1 (annexin A1)
- JMJD1C (jumonji domain containing 1C)
- RACK1 (receptor for activated C kinase 1)
- LDHB (lactate dehydrogenase B)
- HSPB1 (heat shock protein family B (small) member 1)
- GPBP1 (GC-rich promoter binding protein 1)
- ZSWIM6 (zinc finger SWIM-type containing 6)
- SQSTM1 (sequestosome 1)
- HSPA9 (heat shock protein family A (Hsp70) member 9)
- EIF3A (eukaryotic translation initiation factor 3 subunit A)
- ADIPOR2 (adiponectin receptor 2)
- NR2F1 (nuclear receptor subfamily 2 group F member 1)
- INTS6 (integrator complex subunit 6)
- GARS1 (glycyl-tRNA synthetase 1)
- SRRM1 (serine and arginine repetitive matrix 1)
- EEF1G (eukaryotic translation elongation factor 1 gamma)
- RPL31 (ribosomal protein L31)
- OSBPL8 (oxysterol binding protein like 8)
- EIF4G1 (eukaryotic translation initiation factor 4 gamma 1)
- TUBA1B (tubulin alpha 1b)
- TTC3 (tetratricopeptide repeat domain 3)
- RPL12 (ribosomal protein L12)
- DNAJA1 (DnaJ heat shock protein family (Hsp40) member A1)
- TMBIM6 (transmembrane BAX inhibitor motif containing 6)
- ERC1 (ELKS/RAB6-interacting/CAST family member 1)
- P4HA1 (prolyl 4-hydroxylase subunit alpha 1)
- RPS26 (ribosomal protein S26)
- TOMM20 (translocase of outer mitochondrial membrane 20)
- HERC4 (HECT and RLD domain containing E3 ubiquitin protein ligase 4)
- EIF2S2 (eukaryotic translation initiation factor 2 subunit beta)
- GOLGB1 (golgin B1)
- SLC2A3 (solute carrier family 2 member 3)
- RPS17 (ribosomal protein S17)
- BPTF (bromodomain PHD finger transcription factor)
- APLP2 (amyloid beta precursor like protein 2)
- PCDH9 (protocadherin 9)
- SPDYA (speedy/RINGO cell cycle regulator family member A)
- PITPNC1 (phosphatidylinositol transfer protein cytoplasmic 1)
- HSPH1 (heat shock protein family H (Hsp110) member 1)
- SYNE2 (spectrin repeat containing nuclear envelope protein 2)
- EEF2 (eukaryotic translation elongation factor 2)
- RPL37 (ribosomal protein L37)
- JUN (Jun proto-oncogene, AP-1 transcription factor subunit)
- CSNK1A1 (casein kinase 1 alpha 1)
- KMT2E (lysine methyltransferase 2E (inactive))
- SLC7A11 (solute carrier family 7 member 11)
- UBXN4 (UBX domain protein 4)
- TPM4 (tropomyosin 4)
- HDGF (heparin binding growth factor)
- GAPDH (glyceraldehyde-3-phosphate dehydrogenase)
- KTN1 (kinectin 1)
- ANK2 (ankyrin 2)
- PRDX1 (peroxiredoxin 1)
- CUX1 (cut like homeobox 1)
- EHBP1 (EH domain binding protein 1)
- S100A11 (S100 calcium binding protein A11)
- RPS13 (ribosomal protein S13)
- YWHAB (tyrosine 3-monooxygenase/tryptophan 5-monooxygenase activation protein beta)
- EIF2AK1 (eukaryotic translation initiation factor 2 alpha kinase 1)
- RPL9 (ribosomal protein L9)
- RPS27 (ribosomal protein S27)
- DENND5A (DENN domain containing 5A)
- YWHAG (tyrosine 3-monooxygenase/tryptophan 5-monooxygenase activation protein gamma)
- CDC42BPA (CDC42 binding protein kinase alpha)
- ZNF146 (zinc finger protein 146)
- PRRC2C (proline rich coiled-coil 2C)
- RSRC2 (arginine and serine rich coiled-coil 2)
- FGFR1 (fibroblast growth factor receptor 1)
- CCT5 (chaperonin containing TCP1 subunit 5)
- ASXL1 (ASXL transcriptional regulator 1)
- MCFD2 (multiple coagulation factor deficiency 2, ER cargo receptor complex subunit)
- EIF5B (eukaryotic translation initiation factor 5B)
- SET (SET nuclear proto-oncogene)
- EZR (ezrin)
- TAF7 (TATA-box binding protein associated factor 7)

Decreased expression (100):
NLGN1, PDE4D, CELF2, PCDH7, ALDH1A1, MGAT4C, ROBO2, AHNAK, ADGRG6, MYL12B, ERBB4, ZNF217, LMO7, PDGFC, TMSB10, MARCHF6, HNRNPA2B1, NR5A2, NEK7, ITGB1, NHSL1, ERRFI1, TMEM123, MDM2, YBX3,
DDX5, NCAPD2, EGLN1, DPYD, CXADR, CCN2, CUBN, SLC38A2, RERE, KDM3A, MED13L, PGK1, AXIN2, GASK1B, DCBLD2, SMYD3, ZBTB20, PUM2, FUS, DKK1, TENT4A, DLC1, YES1, CNOT2, PDE4B,
VCL, TENM3, DST, ANKRD28, CLTC, ZFAND6, NCOR1, OXR1, ATP11A, TNFRSF10B, ECT2, IL6ST, MIS18BP1, TEAD1, BIRC2, NF1, CEP192, BIRC3, ZDHHC2, TGIF1, PJA2, RABGAP1L, LOC112694756, PPP6R3, XPO1,
CMIP, PRKDC, RPS24, TIGAR, TM4SF1, ARL6IP1, AKT3, EIF4B, CMSS1, TMEM131, POLR2A, EIF4A2, AFG3L2, CDK17, CSE1L, MTAP, NCEH1, CEP95, FANCL, PPP2CA, KHDRBS1, DYNC1H1, PCNP, YAP1, PABPC1

Gene list: Tomivosertib_A-427
Tomivosertib perturbation in A-427 cell line (Tahoe Therapeutics)
